Organism: Homo sapiens
Source: Harmonizome dataset LINCS L1000 CMAP Chemical Perturbation Consensus Signatures
Set type: small molecule perturbation
Association: gene-small molecule associations by differential expression of gene following small molecule perturbation
Measurement: gene expression by L1000 assay

Increased expression (4):
- RELB (RELB proto-oncogene, NF-kB subunit)
- TLR4 (toll like receptor 4)
- PSIP1 (PC4 and SRSF1 interacting protein 1)
- SNAP25 (synaptosome associated protein 25)

Decreased expression (3):
E2F2 MAP7 NR3C1

Set: BRD-K13487307
